Set: AB-11-MO96_0.1uM
Species: Homo sapiens
Database: Harmonizome dataset NIBR DRUG-seq U2OS MoA Box Gene Expression Profiles
Description: Dose=0.1uM, 3-Chloro-6-piperazin-1-yl-11H-dibenzo[b,e]azepine, Dopamine D2 Agonists;Muscarinic M1 Agonists;5-HT2A Inverse Agonists targeting CHRM1, DRD2, HTR2A (Novartis, 11289917)
Link: https://pubchem.ncbi.nlm.nih.gov/compound/11289917
Set type: drug perturbation
Association: gene-drug perturbation associations by differential expression of gene following drug perturbation
Measurement: gene expression by RNA-seq

Increased expression (6):
- PPDPF (pancreatic progenitor cell differentiation and proliferation factor)
- RPL31 (ribosomal protein L31)
- FBXW5 (F-box and WD repeat domain containing 5)
- APRT (adenine phosphoribosyltransferase)
- VAMP5 (vesicle associated membrane protein 5)
- VAPA (VAMP associated protein A)

Decreased expression (5):
THEM4 EMC10 GOLGA4 MAGED1 SRP72
